# Methylphenidate

Organism: Homo sapiens
Source: Enrichr library LINCS L1000 Chem Pert Consensus Sigs
Set type: genes differentially expressed after treatment with a drug or compound
Resource: https://maayanlab.cloud/sigcom-lincs/#/Download

Up-regulated or higher (244):
MPRIP, CCND3, ITIH5, GPRC5A, XAF1, PLTP, GZMK, DLC1, DSP, EPB41L2, DEPP1, MRTFB, RHOB, KLHDC2, MX1, TSPAN13, EIF4G1, CYP1A1, SLPI, GIMAP5, JUN, CENPU, EREG, PSMD2, KLF6,
KRT6B, ZBTB16, TCL1A, MFAP4, ATP2B4, ADRB2, MT1E, PLP2, APOD, FHL1, PAFAH1B1, GPX3, CCL4, S100A9, CHRDL1, CTPS1, ACTG2, PAX5, ELK3, CEMIP2, AZGP1, CPSF4, KRT17, FUS, MLXIP,
DNTTIP2, RRM2, AMOTL2, CENPE, ZBED2, FOXO3, PRF1, PALLD, MYBL2, CDC20, MCM3, PXN, TIMELESS, JUNB, GZMA, SENP6, C3, TCF7L1, MYC, CTNNAL1, CYP26B1, TNFSF10, FEN1, PWP2, CFD,
EMP1, NELL2, NFKBIA, HSPB8, ELN, DNMT1, RUNX3, GNB2, MET, TGM2, PRKCD, BTG2, GSPT1, ANP32E, ASPM, KRT7, UBAP2L, LMO3, CHERP, FOXO1, GPR171, PLAGL2, FABP4, SERTAD2, SMAD3,
ACTN4, ADARB1, S100A2, DEK, GBP1, RAB8A, CCDC86, RASGRP1, KRT14, CCL19, TCF4, SLC26A2, BIRC5, SLCO4A1, FOSB, CAV1, MRPL12, DDX21, TUBB4B, TP53BP2, FAM107A, ACKR1, CXCL10, CRYAB, PSRC1,
RRAGA, BACH2, ELAC2, TASOR2, C1R, SFN, KRT15, GLUL, VWF, HSPA4, KRT16, ID1, SPRR2B, TRIB1, TACC3, HNRNPM, SETBP1, CLU, F3, SERPINB2, AQP1, TUBA4A, RASL12, TGFBI, TP63,
AIM2, SELENOP, IFI27, SERPING1, TNC, ZYX, CP, TPD52L1, MCM7, KIAA0040, PRKD3, EIF5A, KRT13, EIF1AY, GZMB, SPRR1B, LMNB2, C1QB, MCM10, SIAH2, NOTCH2, SMARCA1, STX4, TPX2, CXCL9,
AQP3, NPLOC4, CUL1, ID4, ATP1B1, CCL2, KIF18B, PIM1, SDC4, TACSTD2, PERP, ALDH1A3, ETS2, UPF2, KLF9, KHNYN, VPREB3, EGR1, CD40, ANOS1, IER2, CXCL13, TLN1, ITGA6, S100A8,
SPRR1A, SFRP1, SUV39H1, TIPARP, RERE, BRD4, CHN1, TGFBR3, KANK1, HP, LTF, DDX39A, ESPL1, UBE2S, KANK2, KLRK1, ARID5B, RAF1, SERPINA3, PPL, MT1M, DPT, RBM38, AKAP12, C1S,
TNXB, KDM5D, KRT6A, ZMIZ1, SLC24A3, KRT5, OBSL1, MYBL1, ID2, GADD45B, YKT6, HHEX, CD320, IRF1, TRIM29, ZFP36L2, DNAJA3, EIF5B, STAT1

Down-regulated or lower (246):
ABCC3, ACAT2, ADD3, ADH5, AGR2, AKR1A1, ALDH6A1, ANK3, AOC1, ASAH1, ASNS, ASPN, ATF4, ATP5MC2, ATP6V0B, AZIN1, BCAT1, BCL2A1, BHLHE41, BNIP3L, BPHL, C5AR1, CALB1, CAMLG, CANX,
CCN4, CCNG1, CCPG1, CD1E, CD46, CD86, CDC42EP3, CEMIP, CETN2, CHAC1, CHI3L1, CLEC11A, CLEC7A, CNIH1, CNIH3, COL10A1, COMP, COX7A2L, CREB3L1, CRELD2, CTH, CTSE, CXCL5, CXCL8, DACH1,
DDIT3, DDIT4, DHCR24, DHCR7, DHRS7, DKK3, DNAJB9, DNAJC12, DPP4, DYRK4, EDEM1, EIF4EBP1, ELOVL4, ELOVL6, ENO2, EPCAM, ERG28, ERLIN2, ERP44, EVI2A, FA2H, FADS1, FBP1, FDFT1, FGFR4,
FTH1, FUT8, FXR1, FXYD2, FZD6, GALNT6, GAS2, GCH1, GDF15, GHITM, GLUD1, GNPDA1, GNPTAB, GNS, GOLT1B, GREB1, HEPH, HERPUD1, HEXB, HMGCR, HMOX1, HNMT, HSD17B12, HSD17B7, HSPA5,
HSPA6, HSPA8, HSPD1, HTR2B, HYOU1, IDH1, IDS, IFNGR1, IFRD1, IFT20, IGBP1, IL10RB, INSIG1, LARP6, LIPA, LTA4H, LY96, LYN, LYPLA1, MAGT1, MANF, MDK, MMP1, MMP12, MOBP,
MOG, MOXD1, MPC1, MTHFD2, MTMR11, MXI1, MYBPC1, NCF2, NDUFB5, NEBL, NELL1, NEU1, NPC2, NPTX2, NSDHL, NUCB2, OLFM4, P3H4, PADI2, PAH, PAQR3, PBLD, PCSK1, PCSK1N, PDIA3,
PDIA6, PLAT, PLBD1, PLEKHA5, PLPBP, POLR1D, POSTN, PPIB, PPT1, PRDX3, PRG2, PRKD1, PRUNE2, PSAP, PSPH, PTEN, PTPRD, PTX3, RAB31, RAB32, RAI14, RALA, RCBTB2, RGS10, RGS4,
RNF128, ROBO1, RPS27L, RPS6KA2, RRAGD, RSL24D1, RUBCNL, S100P, SARAF, SC5D, SCD, SCG2, SCG5, SCN3A, SDF2L1, SEL1L, SEMA6A, SERINC5, SESN1, SFRP4, SFXN3, SH3YL1, SHB, SHMT2, SLC1A1,
SLC31A1, SLC35A5, SLC35D2, SLC44A1, SLC4A4, SLC4A8, SLC7A11, SLC7A7, SMPDL3A, SPATA7, SPINK1, SPRY2, SQLE, STAR, STEAP1, SUPV3L1, TCEAL2, THBS1, THBS2, THYN1, TIMM22, TIMM9, TKT, TMED2, TMEM144,
TMEM38B, TMEM50B, TMEM63A, TOM1L1, TOX, TPP1, TPPP3, TREM1, TRIB3, TSPAN8, TUBB2B, UFM1, UGGT2, VAT1, VCAN, VEGFA, VGLL4, VLDLR, XBP1, XPOT, ZFAND1
